Gene list: CPC006 MDST8 6H-hdac6 inhibitor isox-10.0
Species: Homo sapiens
Database: Enrichr library LINCS L1000 Chem Pert
Set type: genes differentially expressed after treatment with a drug or compound
Resource: https://clue.io/

Up-regulated or higher (128):
AAK1 NPHS2 NFIB CCDC144A IDS AP3S2 CASP10 HFE MIF OR1D2 ETAA1 ISOC1 ARL4D CD4 PLS1 GRIP2 AKR1C2 ZNF512B ANKRD26 PMAIP1 TGFB2 FBXL12 NR0B1 DHRS12 ALCAM
IL13RA1 CLCA2 ZNF821 NREP MTERF3 ACADL ANGEL2 GADD45A RASA1 EN1 DNASE1L3 ABCB4 CTRB2 CPNE6 CDT1 DAP ZNF862 CENPN TAF9B ADIPOR1 MLLT11 DMTN ARF3 RECK HNRNPL
STX1A BNIP3 PAGR1 ATP6V0A2 MAP3K4 VCAM1 ITSN1 ADAMTS8 TCP10L3 TWF2 ARID1A HSPH1 B9D2 DTX2P1-UPK3BP1-PMS2P11 APOE AK2 PCGF3 FBXO24 EPOR ARL6IP4 ALDH4A1 IFT74 DDX52 AKT1 BAP1
CCNA2 ENDOU GNAI3 ZNF91 CACNA1D CDKN2D AURKA TEDC2 GOLGA1 C6orf120 POU5F1P4 PRKCQ GAR1 WASHC3 APOC1 CTBP2 H2BC8 COPZ2 GRK6 HERC6 PLK1 ARL4C ARHGAP35 NFKBIB AKAP13
KRT12 NFX1 DNTTIP2 MCOLN1 CCNA1 ASRGL1 ARHGAP33 ATF7IP MAPK9 CARMIL1 COL18A1 NPY RETREG2 DBH TMEM97 IGHM NR0B2 EPS8L1 ALDH7A1 DAG1 ABR HAGH PPP2R5D NPHS1 ACAT2
MFNG DKFZP434A062 MELK

Down-regulated or lower (106):
ESD RUVBL1 KRT4 DNAJC4 HROB ACYP2 LYRM1 BAHCC1 ARHGAP25 KLHDC8A AIMP2 ARHGAP28 DEGS1 CCDC81 EYA2 GAA DBP TUBB6 ACSL5 CACYBP IFNA14 GAPDH ING1 ASGR1 JMJD6
CASP1 GABRR2 CAMK2B PDE4DIP KAZALD1 NR1H2 IL4R ATF1 CASP3 CCHCR1 ATRX H2AC8 PGM5 NUDT21 GRIN1 XBP1 ATP2B4 KCNA6 HLF LINC01565 HRH3 TIMM9 JPT2 RFX5 JADE2
TMEM258 KXD1 CD52 C2CD2 CTNND1 NTRK2 ANK2 FBN1 ADGRE3 SLF2 ALX3 FAM13A FN1 FKBP4 DSG2 SH3BP5 B4GALT7 DMAC2L DPF2 CBFA2T2 AKAP9 ADRB3 RFC2 BATF UBE2L6
GNAT1 FAM163A HNRNPH3 NUSAP1 AKT3 STAT5B PRR14L CISD1 GNPDA1 ITCH CYP1A1 GHRHR ARID5B SNHG20 DDX3X TNPO2 H3C8 CHRNA5 NCK2 FRMPD4 CGGBP1 IFNA2 GPR65 BCR ALMS1
DYRK1B HRC INF2 BOP1 AASDHPPT GUF1
